Organism: Homo sapiens
Source: Harmonizome dataset CM4AI KOLF21J CRISPRi Gene Perturbation Atlas
Set type: gene perturbation
Association: gene-gene perturbation associations by differential expression of gene A following perturbation of gene B
Measurement: gene expression by RNA-seq

Increased expression (260):
ENPP7, SERPINE1, CNTNAP4, TM4SF20, PEAR1, UMOD, NRAP, OR10A4, FETUB, HSD3B1, CEP295NL, RSPO3, PKP1, PCDHB6, THAP4, INHBB, TXLNB, CARD18, VWA5B2, MS4A4E, CD19, ASPDH, CELF3, RSPH6A, SCGB3A2,
HCRTR1, SLC30A4, ADH1A, LGALS4, OVCH1, GSTT2, THEMIS, ALDH8A1, DDX53, ERAP2, CYP17A1, EBI3, IGFN1, CD22, JCHAIN, HBM, SPINK14, ADH1B, RPE65, SSTR5, ADAD2, SPRR1B, PTGER4, RAB24, KIAA2012,
LGI1, SHE, SPINK13, CD3G, SLC6A18, C4orf54, FIMP1, FMOD, SAG, DOK2, GRAP, ZNF705B, MS4A5, ZNF688, ASIC3, STARD6, LOC124900192, FRG2C, TCERG1L, BEND4, CPHXL, GSTT4, FREY1, CABCOCO1, CLXN,
HTD2, ERVW-1, ALDOB, ZAR1, MCHR1, AVPR1B, MS4A13, CLDN24, DDX43, KLF17, FAM153A, FAM3D, SLC22A16, ACR, PDILT, MS4A6E, CFHR3, GJA9, XPNPEP2, LOC390937, OR2A1, IL12RB1, CCR4, PIWIL3, TBX3,
SLC45A2, NHLRC1, PTP4A1, SLC22A25, ZSWIM2, DAO, BIK, PTPRQ, HLF, DDI1, DYDC1, INSL4, AQP6, CLRN2, NOX1, RGS8, SLC38A3, CDHR5, PNLIP, TTLL10, ERICH4, GPR50, KCNA7, CABP5, REG1A,
CSF1R, POU4F1, ZSCAN4, GML, TSPAN19, KAZALD1, CDH17, TMEM139, NUPR1, IL9R, MUC13, PPP1R14C, P2RX3, PTPN20, UTS2B, PDZRN4, CFAP61, DRD1, GOLGA6A, AKNAD1, SIGLEC11, CPA2, TCP11X1, PAGE4, TRIM55,
CRYBA1, FIBIN, SPATA9, MRGPRX3, FKBP1C, GALNT15, GREM2, SLC28A1, GOLGA8N, PTPN7, TMPRSS15, BPIFC, CCDC178, OR51I2, IL17B, POPDC2, THTPA, IRX5, MSL1, DBH, CNR2, IL26, CSPP1, AMER2, ABCA10,
POU3F2, TBC1D21, SLITRK1, ITLN1, DNAJC22, OR13A1, FGF16, KCNE2, SLC35D3, ANKRD31, CBX4, IRF4, SGCB, ENOX2, PAPSS2, PGBD2, RBM45, RPS28, MMACHC, ANTXR2, SPTLC2, WDR73, XK, RASGEF1B, SNRPA1,
REXO1, RASSF2, CRYGB, SOX15, TSLIG2, GGCX, FAM90A1, ACTL10, PRG2, TRIM73, TRA2B, TRIM36, AXL, GCNT1, RNF146, LEKR1, CIC, CDS1, LIPG, E2F8, SLC25A13, GTF2H1, SLC49A3, EPN3, LRRIQ3,
PROKR1, GABRR1, PSMG4, CHN1, UGP2, MAP2K1, OIP5, MED23, EFCAB13, PSMC3IP, NTMT1, DMWD, NADK, PLEKHH3, E2F7, LENG1, SLU7, CTBP1, CEP20, INTS12, COL27A1, EMILIN1, FCHO2, SACK1D, COMMD5,
ASF1B, SMARCC1, KCNIP4, TMEM179B, NME7, GDPD2, CMTM7, TRIM3, PCED1B, DUSP7

Decreased expression (122):
B3GNT8, WDR81, SLC6A3, HTR6, NAPSA, CAV2, FER1L6, SLC30A10, SPMIP10, LCNL1, JSRP1, SLC51B, ZEB2, F7, TP53INP2, BIRC3, BTBD16, GABRA4, ASB14, CACNG3, LTB4R, NKPD1, EPPIN, WFDC8, LDHAL6A,
ACP7, H3-7, LOC124903233, HSD11B1, CD27, TSPAN16, RASA4, CFB, PHOX2A, TRHR, CFAP157, EGR2, NFIC, ASB5, THBD, GRID2IP, CNDP1, SYPL2, THAP11, STK40, GCN1, TMEM221, TFG, SMIM10L1, ITGA2B,
CPXM1, CEMIP2, NRIP2, CAPN11, CCDC81, EDRF1, NFIX, ARMCX6, LGALS9, PON2, NAGK, CCDC85B, LAPTM4B, KGD4, MEF2A, MXD1, ZFR2, SAP18, THAP6, ACSL4, MTHFS, TNRC6C, GADD45A, FBXO42, RGL4,
PNMT, OR2F1, SMOC1, CDC7, PGM3, SYNPO, CASP8AP2, ZNF846, NRTN, SNCA, HAPLN3, UBASH3B, PILRB, ZNF671, TUBA8, GGACT, ICAM4, VEGFD, ITGB1BP2, ZNF628, SLC46A1, NACAD, PMAIP1, MYOT, RHOU,
ZNF875, BRIX1, RPL29, PMVK, HOMEZ, POMGNT1, TXNDC12, BTBD17, CEP19, KCNB2, SPECC1, SLC8B1, COG2, YME1L1, ENTPD5, IRF6, HYDIN, TMX3, DOC2B, TCEANC2, SLC2A4RG, UBA2

Gene set: RHOT2
ras homolog family member T2. This gene encodes a member of the Rho family of GTPases. The encoded protein is localized to the outer mitochondrial membrane and plays a role in mitochondrial trafficking and fusion-fission dynamics. [provided by RefSeq, Nov 2011] (NCBI Entrez Gene Database, 89941)
